# CPC008 A549 6H-ncgc00241726-01-10.0

Organism: Homo sapiens
Source: Enrichr library LINCS L1000 Chem Pert
Set type: genes differentially expressed after treatment with a drug or compound
Resource: https://clue.io/

Up-regulated or higher (139):
- B4GALT4 (beta-1,4-galactosyltransferase 4)
- COPS8 (COP9 signalosome subunit 8)
- LONP2 (lon peptidase 2, peroxisomal)
- KIF18B (kinesin family member 18B)
- DYNC1LI2 (dynein cytoplasmic 1 light intermediate chain 2)
- TCF12 (transcription factor 12)
- IPO7 (importin 7)
- CNOT3 (CCR4-NOT transcription complex subunit 3)
- ATAD2 (ATPase family AAA domain containing 2)
- HEATR1 (HEAT repeat containing 1)
- MIIP (migration and invasion inhibitory protein)
- ODR4 (odr-4 GPCR localization factor homolog)
- RECK (reversion inducing cysteine rich protein with kazal motifs)
- SHTN1 (shootin 1)
- COCH (cochlin)
- HMBS (hydroxymethylbilane synthase)
- KRT19P2 (keratin 19 pseudogene 2)
- LOC100508797
- ITGA2 (integrin subunit alpha 2)
- PAGR1 (PAXIP1 associated glutamate rich protein 1)
- OSM (oncostatin M)
- FN1 (fibronectin 1)
- ATXN10 (ataxin 10)
- ICAM1 (intercellular adhesion molecule 1)
- CDH6 (cadherin 6)
- IL12A (interleukin 12A)
- DLEC1 (DLEC1 cilia and flagella associated protein)
- SLC1A4 (solute carrier family 1 member 4)
- B9D2 (B9 domain containing 2)
- LGALS4 (galectin 4)
- IDUA (alpha-L-iduronidase)
- ATF4 (activating transcription factor 4)
- BRD3OS (BRD3 opposite strand)
- HUNK (hormonally up-regulated Neu-associated kinase)
- NFIB (nuclear factor I B)
- DLGAP2 (DLG associated protein 2)
- BCL10 (BCL10 immune signaling adaptor)
- DDX28 (DEAD-box helicase 28)
- IER3IP1 (immediate early response 3 interacting protein 1)
- TMT1A (thiol methyltransferase 1A)
- FOXN1 (forkhead box N1)
- MARS1 (methionyl-tRNA synthetase 1)
- INVS (inversin)
- DNAH3 (dynein axonemal heavy chain 3)
- P4HA2 (prolyl 4-hydroxylase subunit alpha 2)
- LOXL2 (lysyl oxidase like 2)
- CCND2 (cyclin D2)
- TGM2 (transglutaminase 2)
- DDX31 (DEAD-box helicase 31)
- GAPDH (glyceraldehyde-3-phosphate dehydrogenase)
- ATP2B3 (ATPase plasma membrane Ca2+ transporting 3)
- ITGB3 (integrin subunit beta 3)
- BCKDK (branched chain keto acid dehydrogenase kinase)
- NOX1 (NADPH oxidase 1)
- FBXL12 (F-box and leucine rich repeat protein 12)
- DKFZP434A062 (uncharacterized LOC26102)
- API5 (apoptosis inhibitor 5)
- EHD2 (EH domain containing 2)
- RNF34 (ring finger protein 34)
- FAM234B (family with sequence similarity 234 member B)
- LRCH1 (leucine rich repeats and calponin homology domain containing 1)
- ITGA2B (integrin subunit alpha 2b)
- RBM8A (RNA binding motif protein 8A)
- PROM1 (prominin 1)
- EI24 (EI24 autophagy associated transmembrane protein)
- CD24 (CD24 molecule)
- PGRMC1 (progesterone receptor membrane component 1)
- EBF2 (EBF transcription factor 2)
- KCND3 (potassium voltage-gated channel subfamily D member 3)
- ZBTB24 (zinc finger and BTB domain containing 24)
- SLC26A1 (solute carrier family 26 member 1)
- ATP6V0A1 (ATPase H+ transporting V0 subunit a1)
- OGFRL1 (opioid growth factor receptor like 1)
- IFNA10 (interferon alpha 10)
- GFAP (glial fibrillary acidic protein)
- ARSD (arylsulfatase D)
- IGKC (immunoglobulin kappa constant)
- CFH (complement factor H)
- NEU2 (neuraminidase 2)
- CCDC25 (coiled-coil domain containing 25)
- DR1 (down-regulator of transcription 1)
- IFT81 (intraflagellar transport 81)
- DCAF11 (DDB1 and CUL4 associated factor 11)
- NPR2 (natriuretic peptide receptor 2)
- BNIP3 (BCL2 interacting protein 3)
- IMPDH1 (inosine monophosphate dehydrogenase 1)
- RENBP (renin binding protein)
- NR0B2 (nuclear receptor subfamily 0 group B member 2)
- LDOC1 (LDOC1 regulator of NFKB signaling)
- ITPK1 (inositol-tetrakisphosphate 1-kinase)
- MAPK14 (mitogen-activated protein kinase 14)
- LPCAT4 (lysophosphatidylcholine acyltransferase 4)
- ACO2 (aconitase 2)
- KRIT1 (KRIT1 ankyrin repeat containing)
- PDIA5 (protein disulfide isomerase family A member 5)
- PVR (PVR cell adhesion molecule)
- MIS18A (MIS18 kinetochore protein A)
- ITGB4 (integrin subunit beta 4)
- RREB1 (ras responsive element binding protein 1)
- ITCH (itchy E3 ubiquitin protein ligase)
- LHCGR (luteinizing hormone/choriogonadotropin receptor)
- FMO5 (flavin containing dimethylaniline monoxygenase 5)
- IMPG1 (interphotoreceptor matrix proteoglycan 1)
- TMPRSS3 (transmembrane serine protease 3)
- IDS (iduronate 2-sulfatase)
- BCKDHB (branched chain keto acid dehydrogenase E1 subunit beta)
- WSB1 (WD repeat and SOCS box containing 1)
- CTRB2 (chymotrypsinogen B2)
- LRTM1 (leucine rich repeat transmembrane protein 1)
- SYNRG (synergin gamma)
- LAMB4 (laminin subunit beta 4)
- TCF3 (transcription factor 3)
- NR2E3 (nuclear receptor subfamily 2 group E member 3)
- LTBR (lymphotoxin beta receptor)
- KCNQ1DN (KCNQ1 downstream neighbor)
- LYST (lysosomal trafficking regulator)
- UCP3 (uncoupling protein 3)
- PTPRC (protein tyrosine phosphatase receptor type C)
- AGO2 (argonaute RISC catalytic component 2)
- FERMT2 (FERM domain containing kindlin 2)
- NRCAM (neuronal cell adhesion molecule)
- LAMA2 (laminin subunit alpha 2)
- PPP2R5D (protein phosphatase 2 regulatory subunit B'delta)
- ZKSCAN4 (zinc finger with KRAB and SCAN domains 4)
- NR4A3 (nuclear receptor subfamily 4 group A member 3)
- NALF2 (NALCN channel auxiliary factor 2)
- TM4SF1 (transmembrane 4 L six family member 1)
- COPS7B (COP9 signalosome subunit 7B)
- OPRM1 (opioid receptor mu 1)
- ANXA2P2 (annexin A2 pseudogene 2)
- HUS1 (HUS1 checkpoint clamp component)
- ITSN2 (intersectin 2)
- ITSN1 (intersectin 1)
- HSPG2 (heparan sulfate proteoglycan 2)
- DDB2 (damage specific DNA binding protein 2)
- TAF4B (TATA-box binding protein associated factor 4b)
- UBAP2L (ubiquitin associated protein 2 like)
- ETF1 (eukaryotic translation termination factor 1)
- ATOSB (atos homolog B)

Down-regulated or lower (122):
CRYGC, CISD1, FLOT1, SESN1, DCAF8, DNAH9, GRIK5, DUSP1, EGFR, BTN3A2, ACTL8, PPP1R17, ATP5PO, CYP39A1, COL1A2, EPAS1, DDAH2, CREB1, TNFRSF4, DLG5, HGSNAT, CX3CR1, LYRM1, C10orf95, MAMLD1,
RFX5, PGM1, HBB, PRR15L, DNM1, VPS28, APOBR, DBH, FKBP2, DMXL2, SLC35A1, TFDP1, BMP7, ITIH4, CCDC33, PSMA7, NOSIP, COMP, NUSAP1, GDPD5, ARF1, ANKRD10, RITA1, PIK3R4, SRSF11,
AK2, DDX4, ZNF839, CTSD, CHIC2, GATA1, BRD4, TSPAN6, CALM1, CEP164, APPBP2, CYLC1, IL1B, GFPT1, FHL1, HIVEP2, ADAM28, CASP6, CASP3, ADIPOR2, ZPBP, PPIL2, AMBP, CYP4B1, PCM1,
H3C8, FKBP14, FOXD2, EIF5A, NPRL2, AMBN, POLR1HASP, GABRA4, SPR, RBM6, DDX3X, CHRNG, ADCY2, DNAJC16, FAM13A, CENPM, UBR5, COG4, GAA, BRF1, CXCR3, SDHB, CCDC28B, FOXO4, CCDC40,
ASIC2, RHOV, ARHGAP25, DICER1, EGR4, FOXF1, FANCI, GADD45A, DDX41, IL4R, DENR, CEP83, ADO, APP, CD47, NR1I2, NUP93, CA14, DDR1, DCPS, ARHGAP33, INPP5D
